DUSP7
Homo sapiens, Harmonizome dataset CM4AI KOLF21J CRISPRi Gene Perturbation Atlas

dual specificity phosphatase 7. Dual-specificity phosphatases (DUSPs) constitute a large heterogeneous subgroup of the type I cysteine-based protein-tyrosine phosphatase superfamily. DUSPs are characterized by their ability to dephosphorylate both tyrosine and serine/threonine residues. DUSP7 belongs to a class of DUSPs, designated MKPs, that dephosphorylate MAPK (mitogen-activated protein kinase) proteins ERK (see MIM 601795), JNK (see MIM 601158), and p38 (see MIM 600289) with specificity distinct from that of individual MKP proteins. MKPs contain a highly conserved C-terminal catalytic domain and an N-terminal Cdc25 (see MIM 116947)-like (CH2) domain. MAPK activation cascades mediate various physiologic processes, including cellular proliferation, apoptosis, differentiation, and stress responses (summary by Patterson et al., 2009 [PubMed 19228121]).[supplied by OMIM, Dec 2009] (NCBI Entrez Gene Database, 1849)

Set type: gene perturbation
Association: gene-gene perturbation associations by differential expression of gene A following perturbation of gene B
Measurement: gene expression by RNA-seq

Increased expression (212):
INSRR, PCDHA3, PCDHA2, ACOT1, RAET1E, FABP9, MS4A6E, CFHR3, FAM90A26, PRB4, OR7C1, KLRF2, APOBEC4, PGC, TLR6, LRIT3, NPIPB9, ULBP1, OLAH, MYBPHL, RXFP2, IZUMO3, CIITA, SHCBP1L, GPR26,
TRIM74, ANKRD34C, SPRR1B, HAS1, NPIPA3, PAX3, PAX9, CELF6, CD209, OR2B6, PNMA5, GSX2, PERM1, GJB1, OR2J3, PTGS1, PIWIL1, CATSPERH, TCIM, RAB6D, FYB1, ANGPTL8, SEPTIN14, SELP, DEFB108B,
PLG, TBXT, CARMIL3, CIMIP2A, CPNE8-AS1, NHERF4, MYMK, MAJIN, NFILZ, CFAP97D1, MINAR2, C3AR1, ROPN1L, AVPR1B, BEST3, NPIPB8, LRRC73, BLNK, SAA1, SAA2, LOC124906892, GJD2, FCAMR, ATP4B, KRT80,
SPRR2A, PDC, SLC2A5, RSPH4A, PROX2, TNFSF8, GPR37L1, TCF23, PRKACG, ENTPD8, BRDT, KCNJ15, TTC9B, DRD1, IL40, THEM5, PPP1R14D, FSHR, TG, TGM6, TH, RNF222, KRTAP10-4, AGR3, DQX1,
GRK4, TMIGD2, GOLGA6D, TBC1D26, ABCA10, NUTM2B, FAM177B, FITM1, PALMD, CLEC4D, ANKRD55, PADI6, LPO, ASCL3, PITX1, ZC2HC1B, RGS8, IL23R, NKX6-3, FAM9B, RTP4, NMUR1, POU4F3, HMX1, GJC2,
OR13G1, SOSTDC1, PDCD1LG2, ANXA1, NXF3, CNGB1, GDPD4, GPR62, B4GALNT1, TMEM176A, GH2, ATP1A4, CD177, SH3GLB2, CCNB2, RPL30, NPHP3, PABPC4, CNOT10, PHYHD1, ATP6V0D1, RITA1, MYH2, SRL, CFAP119,
CSAG3, JPT2, ENTPD3, PNMA6A, MYH15, EIF3CL, PROB1, NAP1L4, RUSC1, TUT1, KCNQ2, QDPR, ZNF646, ABCG8, CELSR2, SMPD4, TIGD3, TK2, STARD3NL, RFTN1, REX1BD, PKP2, CNOT6L, YIPF1, ASB4,
TACSTD2, FAM3D, ARRDC3, MANBAL, MFSD6L, ID1, PRSS35, KCNJ10, PEAR1, EZHIP, TIMM23, BBC3, OTX2, TXNDC12, RPL15, TMPRSS11F, EVC2, MT1H, CEP41, NUBPL, HEBP2, MTPAP, TSC1, PI4K2B, SLC9A9,
C1QTNF4, EMILIN2, C1orf50, MATN1, PTGR1, PCMTD1, MED7, MLKL, C1QTNF6, KLK1, SCRN1, CCDC60

Decreased expression (93):
LY96, CD226, DMP1, KCNN4, C10orf67, PCDHGA3, ERICH6B, CDKN2A, PAPOLB, MAP6D1, CHIT1, IL2RA, SCGB3A1, C8orf90, ESPNL, ODAPH, C19orf67, CPO, IL5RA, FGF23, SULT1A2, RNF39, UBXN10, LIPI, GDAP1,
TECTA, SULT1A3, ZC3HAV1L, BRME1, SGF29, ACKR3, CISH, CYP27B1, SYCP1, POLI, SLC38A4, UBE3C, BEND6, PDXK, ZC3HAV1, BBS12, EEF1AKMT2, USP16, SAYSD1, PUSL1, SLC12A6, PCNX2, S1PR5, NR3C2, MCTP2,
PRR22, IL32, KCNJ8, TCF15, PRTG, ATPAF2, POC1B-DUSP6, CMYA5, SH2D4B, KIAA0930, RASA3, RIBC2, HMGB2, MFN2, LZTFL1, IGSF9B, NFIB, RAPGEF4, NAT10, TTLL5, BAG5, HENMT1, CADM4, KCTD13, TP53RK,
CENPF, ATG4A, HECA, ETHE1, AIF1, TMPRSS9, UGDH, RIC8B, FUS, PPM1E, COPB2, PAK3, MAT2A, LGI2, PLCH1, VRK2, ZNF41, TSNAXIP1
